Gene list: THY1
Species: Homo sapiens
Database: Harmonizome dataset LINCS L1000 CMAP CRISPR Knockout Consensus Signatures
Description: Thy-1 cell surface antigen.  (NCBI Entrez Gene Database, 7070)
Link: https://ncbi.nlm.nih.gov/gene/7070
Set type: gene perturbation
Association: gene-gene associations by differential expression of gene A following perturbation of gene B
Measurement: gene expression by L1000 assay

Increased expression (249):
USP7, DEGS1, PCP4, PLN, CCL5, TMEM158, ISG15, BCHE, MYH11, RPS4Y1, EPHB2, NELL2, HLA-DQA1, ACTG2, CNN1, DES, ENO2, OAS1, NVL, CDC42EP3, AKR7A2, CTSK, RTN1, OAS3, DACH1,
THBS1, A2M, PLAT, GAPDH, RNF144A, PRUNE2, SERPINF1, GREM1, ASPN, MDK, ENC1, DDHD2, MX1, NID1, KDM5D, CLEC2B, TFF3, CEACAM5, BPHL, RNASE6, ESR1, SMTN, HERC5, CD8A, GEM,
IFI6, SRPX, ADH1B, ACTA2, PRDX4, SH2B3, PRKACB, RAPSN, MLPH, RNF43, JCHAIN, PDLIM3, FXYD6, TFF1, SERINC5, LSM5, MICAL2, IFI44L, TRAF5, SEMA4C, MOXD1, MSLN, NETO2, TNFSF13B, SMS,
EFNB2, HLA-DPA1, PHLDA1, CD93, GIMAP6, HBB, LGALS3BP, HERC6, FILIP1L, LY86, GPR35, PRKCB, NSL1, RGS10, CYFIP2, FRZB, TIMM9, PPIB, LMOD1, PTK2, CRYM, STEAP1, DDX60, CACNA2D2, FABP1,
ALDH1A2, EIF4E2, HNRNPA3, FGL2, TUBA1A, KLK3, IL7R, SPARC, TMEM131, ZNF274, ABHD2, VKORC1, LPAR6, GPR161, CD3D, CLGN, KCND3, TPPP3, CD48, NUAK1, IFI44, MARCKSL1, OLFM4, FBLN1, CALML5,
SUCLG2, SORBS1, NTAN1, GALNT6, XAF1, APIP, TIGAR, ITGA4, TYROBP, MX2, CCNB2, CD99, LTB, FZD5, SERPINB6, TSPYL5, SEC23A, SYT1, C7, SLC39A8, TNS1, MYO1D, AP1S2, LGALS9, MECOM,
USP18, AOC3, HMGB3, SIDT2, GSTO1, COL6A3, COCH, PRKAR1A, KLHL23, CLCA1, BARD1, TNFAIP3, SUCO, STAP2, HMGN4, TGFB1I1, GDF15, NUCKS1, DPYSL3, POLR1D, TSPAN15, COG7, PTGIS, COL16A1, PIEZO1,
SRD5A1, ATP5ME, COL4A1, MLF1, AGR2, PDLIM7, FGR, ADGRF5, VEGFA, TMEM204, ZFP36L1, HDAC1, DEK, TRIM14, FABP4, CYP2B6, COL9A2, ADAMDEC1, WASHC3, ADORA2B, TBCD, NCKAP1, PRKCA, RGS1, AMPH,
TMEM14B, TMX4, SPAG16, SYNGR3, SCG5, CD9, SERPIND1, PTGER2, NDRG3, GZMK, SEPHS2, SEC24A, LCK, PCGF2, NR4A2, LORICRIN, GGH, MBL2, CBR3, NFKBIE, ANXA6, FCGR2B, RRP15, NBL1, F12,
NR2F1, NIBAN1, STON1, CXCL14, PDGFRL, PDZRN3, PLXNA2, FAM162A, HPCAL1, SNAP25, SDS, MRPL23, CLEC7A, SH3BGRL, SRGN, ANXA4, SEMA3C, PCSK1N, DSC1, CFTR, SLC35D2, METTL9, SERPINA3, DEFA5

Decreased expression (249):
LTF, TACSTD2, CRYAB, KRT19, KRT7, MAP7, CA2, PLAAT3, SCGB1D2, KRT5, TPD52L1, PUF60, KRT17, ANXA1, SLPI, KRT14, VTCN1, PERP, SPRR3, CNOT4, EFHD1, DEPTOR, NRCAM, MT1H, MT1G,
MT1X, ANXA3, MAMLD1, RND3, DNAJA3, NEAT1, MT1E, KLK10, SCGB2A2, GJA1, TRIM29, TRAM1, BICC1, FOLR1, DDX21, TNFAIP2, BTF3P11, KRT23, XIC, S100A8, NPR3, MT1HL1, CD59, ELANE, KRT6A,
GSTA1, SERPINB1, CHI3L1, BBOX1, KRT6B, GRAMD2B, CASP2, EIF2S3, CSRP3, SELENOP, ABLIM1, GATM, SCGB2A1, BHLHE41, FNDC3B, PGGHG, MT2A, MYBPC1, GSTM3, KRT13, GABRP, COQ8A, SERPINB5, GLUL, PXDN,
SLC4A4, PROM1, MS4A3, CSTA, TIMM22, SLC38A2, STC2, ADAMTS5, PPL, ASPH, DKK1, ZBED2, DAB2, CLDN10, PTHLH, MT1F, FABP7, CARMIL1, EEF1D, PFKFB3, NFIB, CCNG2, COBL, SLC2A5, KLF6,
KRT18, S100A7, SPINT2, SPRR1B, DSG3, TFPI, ADAM12, MALL, KLK5, SLC1A1, AKR1C3, MTCL1, RBMS1, KRT15, YWHAE, KRT8, IMPA2, SC5D, MPO, CITED2, RAP1GAP2, TNNT1, MET, SLC38A1, OGT,
CYP27B1, KLK7, ENTREP1, DRC9, ADM, STOM, WWC1, AKR1B10, ATP6V1C1, TFPI2, KRT16, DSP, TMPRSS11E, TRIP6, HSPD1, ID4, TTN, GPAA1, CKS2, KCNJ16, PDLIM1, RIDA, HSP90AA1, SEL1L3, TUBA4A,
AQP1, ASS1, TNNC1, SRSF5, FADS3, BPGM, DOK5, CLIC3, SERPING1, ARHGEF12, CAV2, YAP1, CLU, MT1M, MAGEA3, ATF3, GALNT3, UGT2B28, LIMCH1, MYL1, OGA, NR1H3, MYL2, CTTN, PAWR,
NHERF1, NLRP2, PNISR, CLDN7, AKR1B1, GOLGA8A, CTSZ, SPTBN1, PDE4DIP, SLC15A2, PILRB, TGFBR2, GLUD2, GHITM, LUC7L2, SPRR1A, MRPS16, ANXA2P2, NDUFV2, GLA, PPA1, RRAGD, C21orf91, S100A9, CACNA1D,
PLSCR4, ACTA1, NNMT, TP63, GUCY2C, ROPN1B, SLC1A3, FHL1, ADIRF, SGK1, HACD3, CRCT1, ANKRD12, ANTXR1, KAZN, SPRR2B, ZNF165, ATF4, ADAM10, DUSP5, DEPP1, MAP1LC3B, TM4SF1, NKTR, MCL1,
ENPP2, MBD2, IL15, ALDH7A1, CXCL5, JPT1, PCSK5, H2BC5, CRISP3, QDPR, LMBRD1, RUVBL2, CPA3, MICB, KLK11, SPINK2, EZR, TM4SF4, HMOX1, DHCR24, HSPB8, RTN4, KPNA4, AZGP1
